Set: Sunitinib_A-427
Species: Homo sapiens
Database: Harmonizome dataset Tahoe Therapeutics Tahoe 100M Perturbation Atlas
Description: Sunitinib perturbation in A-427 cell line (Tahoe Therapeutics)
Set type: drug perturbation
Association: gene-drug perturbation associations by differential expression of gene following drug perturbation
Measurement: gene expression by RNA-seq

Increased expression (100):
- GAPDH (glyceraldehyde-3-phosphate dehydrogenase)
- VIM (vimentin)
- MMP12 (matrix metallopeptidase 12)
- EHBP1 (EH domain binding protein 1)
- ASPH (aspartate beta-hydroxylase)
- PDE4D (phosphodiesterase 4D)
- TPT1 (tumor protein, translationally-controlled 1)
- HMGA2 (high mobility group AT-hook 2)
- SLC2A3 (solute carrier family 2 member 3)
- CUBN (cubilin)
- BCHE (butyrylcholinesterase)
- TM4SF1 (transmembrane 4 L six family member 1)
- STARD4 (StAR related lipid transfer domain containing 4)
- SEMA3A (semaphorin 3A)
- SCD (stearoyl-CoA desaturase)
- ERRFI1 (ERBB receptor feedback inhibitor 1)
- AREG (amphiregulin)
- MYL12A (myosin light chain 12A)
- RPS24 (ribosomal protein S24)
- MTAP (methylthioadenosine phosphorylase)
- DCBLD2 (discoidin, CUB and LCCL domain containing 2)
- TMEM41B (transmembrane protein 41B)
- IFIH1 (interferon induced with helicase C domain 1)
- RPS27A (ribosomal protein S27a)
- ZNF804A (zinc finger protein 804A)
- NHSL1 (NHS like 1)
- ACTG1 (actin gamma 1)
- DLC1 (DLC1 Rho GTPase activating protein)
- RERE (arginine-glutamic acid dipeptide repeats)
- PITPNC1 (phosphatidylinositol transfer protein cytoplasmic 1)
- RPL35A (ribosomal protein L35a)
- R3HDM2 (R3H domain containing 2)
- MYL12B (myosin light chain 12B)
- EDARADD (EDAR associated via death domain)
- RPL31 (ribosomal protein L31)
- HSPA5 (heat shock protein family A (Hsp70) member 5)
- JMJD1C (jumonji domain containing 1C)
- NPC1 (NPC intracellular cholesterol transporter 1)
- RPS29 (ribosomal protein S29)
- MACF1 (microtubule actin crosslinking factor 1)
- AGAP1 (ArfGAP with GTPase domain, ankyrin repeat and PH domain 1)
- DLGAP1 (DLG associated protein 1)
- RPL7A (ribosomal protein L7a)
- CHCHD2 (coiled-coil-helix-coiled-coil-helix domain containing 2)
- FEZ2 (fasciculation and elongation protein zeta 2)
- CUX1 (cut like homeobox 1)
- RPS23 (ribosomal protein S23)
- GANAB (glucosidase II alpha subunit)
- RPL36A (ribosomal protein L36a)
- MSRB3 (methionine sulfoxide reductase B3)
- RPL37 (ribosomal protein L37)
- CMIP (c-Maf inducing protein)
- AKAP12 (A-kinase anchoring protein 12)
- NEBL (nebulette)
- ZBTB20 (zinc finger and BTB domain containing 20)
- RPL38 (ribosomal protein L38)
- VMP1 (vacuole membrane protein 1)
- PTPRZ1 (protein tyrosine phosphatase receptor type Z1)
- INTS6 (integrator complex subunit 6)
- TAS2R14 (taste 2 receptor member 14)
- MYPN (myopalladin)
- FGFR1 (fibroblast growth factor receptor 1)
- RASAL2 (RAS protein activator like 2)
- TRMT112 (tRNA methyltransferase activator subunit 11-2)
- TBCA (tubulin folding cofactor A)
- RABGAP1L (RAB GTPase activating protein 1 like)
- BRI3BP (BRI3 binding protein)
- VCL (vinculin)
- SERPINB2 (serpin family B member 2)
- MCL1 (MCL1 apoptosis regulator, BCL2 family member)
- NABP1 (nucleic acid binding protein 1)
- GCG (glucagon)
- TGIF1 (TGFB induced factor homeobox 1)
- PTMA (prothymosin alpha)
- CLDN1 (claudin 1)
- PDE4B (phosphodiesterase 4B)
- RPS21 (ribosomal protein S21)
- PCNX4 (pecanex 4)
- PTRH2 (peptidyl-tRNA hydrolase 2)
- GPR75-ASB3 (GPR75-ASB3 readthrough)
- LRCH3 (leucine rich repeats and calponin homology domain containing 3)
- SPATS2 (spermatogenesis associated serine rich 2)
- NAALADL2 (N-acetylated alpha-linked acidic dipeptidase like 2)
- PRKAG1 (protein kinase AMP-activated non-catalytic subunit gamma 1)
- TFPI (tissue factor pathway inhibitor)
- TIMP2 (TIMP metallopeptidase inhibitor 2)
- GLG1 (golgi glycoprotein 1)
- FAF1 (Fas associated factor 1)
- ANKRD11 (ankyrin repeat domain 11)
- SRGAP1 (SLIT-ROBO Rho GTPase activating protein 1)
- AHNAK (AHNAK nucleoprotein)
- RAN (RAN, member RAS oncogene family)
- BMPR1B (bone morphogenetic protein receptor type 1B)
- MARCHF4 (membrane associated ring-CH-type finger 4)
- FAF2 (Fas associated factor family member 2)
- SLC20A2 (solute carrier family 20 member 2)
- TNFRSF10B (TNF receptor superfamily member 10b)
- RFX3 (regulatory factor X3)
- RPS25 (ribosomal protein S25)
- XRN2 (5'-3' exoribonuclease 2)

Decreased expression (100):
- HSP90AA1 (heat shock protein 90 alpha family class A member 1)
- NLGN1 (neuroligin 1)
- HSP90AB1 (heat shock protein 90 alpha family class B member 1)
- HSPD1 (heat shock protein family D (Hsp60) member 1)
- PABPC1 (poly(A) binding protein cytoplasmic 1)
- PFN1 (profilin 1)
- TOP2A (DNA topoisomerase II alpha)
- PCBP2 (poly(rC) binding protein 2)
- PTMS (parathymosin)
- EEF2 (eukaryotic translation elongation factor 2)
- YBX3 (Y-box binding protein 3)
- KIF5B (kinesin family member 5B)
- LDHA (lactate dehydrogenase A)
- CELF2 (CUGBP Elav-like family member 2)
- FXR1 (FMR1 autosomal homolog 1)
- POTEF (POTE ankyrin domain family member F)
- NAP1L1 (nucleosome assembly protein 1 like 1)
- TMSB10 (thymosin beta 10)
- ANXA1 (annexin A1)
- FTL (ferritin light chain)
- TPM3 (tropomyosin 3)
- CCDC88A (coiled-coil and HOOK domain protein 88A)
- CENPF (centromere protein F)
- HSPB1 (heat shock protein family B (small) member 1)
- EIF4G1 (eukaryotic translation initiation factor 4 gamma 1)
- MBNL1 (muscleblind like splicing regulator 1)
- LUC7L3 (LUC7 like 3 pre-mRNA splicing factor)
- HNRNPU (heterogeneous nuclear ribonucleoprotein U)
- TAF1D (TATA-box binding protein associated factor, RNA polymerase I subunit D)
- RPL23 (ribosomal protein L23)
- BIRC3 (baculoviral IAP repeat containing 3)
- SMCHD1 (structural maintenance of chromosomes flexible hinge domain containing 1)
- NPM1 (nucleophosmin 1)
- HMGA1 (high mobility group AT-hook 1)
- PUM2 (pumilio RNA binding family member 2)
- PRRC2C (proline rich coiled-coil 2C)
- YBX1 (Y-box binding protein 1)
- HSP90B1 (heat shock protein 90 beta family member 1)
- EIF4G2 (eukaryotic translation initiation factor 4 gamma 2)
- SMC3 (structural maintenance of chromosomes 3)
- PLK2 (polo like kinase 2)
- U2SURP (U2 snRNP associated SURP domain containing)
- TBL1XR1 (TBL1X/Y related 1)
- MDM2 (MDM2 proto-oncogene)
- TBK1 (TANK binding kinase 1)
- XPO1 (exportin 1)
- CPOX (coproporphyrinogen oxidase)
- CNRIP1 (cannabinoid receptor interacting protein 1)
- GOLGA4 (golgin A4)
- ROBO2 (roundabout guidance receptor 2)
- TFG (trafficking from ER to golgi regulator)
- LDHB (lactate dehydrogenase B)
- GNAS (GNAS complex locus)
- CCNL1 (cyclin L1)
- KTN1 (kinectin 1)
- SRRM1 (serine and arginine repetitive matrix 1)
- GARS1 (glycyl-tRNA synthetase 1)
- SET (SET nuclear proto-oncogene)
- CDK6 (cyclin dependent kinase 6)
- TRA2A (transformer 2 alpha homolog)
- ZNF292 (zinc finger protein 292)
- NUCKS1 (nuclear casein kinase and cyclin dependent kinase substrate 1)
- WDR43 (WD repeat domain 43)
- TPI1 (triosephosphate isomerase 1)
- PNN (pinin, desmosome associated protein)
- RSRC2 (arginine and serine rich coiled-coil 2)
- SYT1 (synaptotagmin 1)
- NACA (nascent polypeptide associated complex subunit alpha)
- DNAJC5 (DnaJ heat shock protein family (Hsp40) member C5)
- SYNE2 (spectrin repeat containing nuclear envelope protein 2)
- ROCK1 (Rho associated coiled-coil containing protein kinase 1)
- UBE2D3 (ubiquitin conjugating enzyme E2 D3)
- OGA (O-GlcNAcase)
- SMC4 (structural maintenance of chromosomes 4)
- HMGB2 (high mobility group box 2)
- RBPJ (recombination signal binding protein for immunoglobulin kappa J region)
- REV3L (REV3 like, DNA directed polymerase zeta catalytic subunit)
- EEF1G (eukaryotic translation elongation factor 1 gamma)
- SON (SON DNA and RNA binding protein)
- RACK1 (receptor for activated C kinase 1)
- SEC62 (SEC62 preprotein translocation factor)
- RPL18 (ribosomal protein L18)
- CCN2 (cellular communication network factor 2)
- RNMT (RNA guanine-7 methyltransferase)
- NOP58 (NOP58 ribonucleoprotein)
- RPS4X (ribosomal protein S4 X-linked)
- EPHA6 (EPH receptor A6)
- DLG1 (discs large MAGUK scaffold protein 1)
- SFPQ (splicing factor proline and glutamine rich)
- EIF3A (eukaryotic translation initiation factor 3 subunit A)
- RLF (RLF zinc finger)
- RAD21 (RAD21 cohesin complex component)
- CAMKMT (calmodulin-lysine N-methyltransferase)
- OLR1 (oxidized low density lipoprotein receptor 1)
- DYRK1A (dual specificity tyrosine phosphorylation regulated kinase 1A)
- ATAD2 (ATPase family AAA domain containing 2)
- KMT2C (lysine methyltransferase 2C)
- CBX3 (chromobox 3)
- SMARCC1 (SWI/SNF related BAF chromatin remodeling complex subunit C1)
- RAB1A (RAB1A, member RAS oncogene family)
